Gene list: Ezetimibe
Species: Homo sapiens
Database: Enrichr library LINCS L1000 Chem Pert Consensus Sigs
Set type: genes differentially expressed after treatment with a drug or compound
Resource: https://maayanlab.cloud/sigcom-lincs/#/Download

Up-regulated or higher (242):
ACP6, ACTG2, ADCY2, ADIRF, AHCYL1, AKR1B1, AKR1C1, AKR1C2, AKR1C3, ALDH5A1, ALOX15B, AMDHD2, ANGPTL2, APH1A, APOD, ARHGEF2, ARMCX1, ASNS, ATF4, ATP1A2, ATP2A2, AZGP1, AZU1, BEX1, BHLHE41,
BMP2, CANX, CAST, CAV1, CBLB, CBS, CCL20, CCL4, CCNB1IP1, CCNG2, CD9, CEMIP, CFB, CFD, CHAC1, CHD1L, CHD7, CHEK1, CHIC2, COCH, COLEC12, COMP, CPE, CRABP1, CTSG,
CTSK, CTSZ, CYP51A1, DDIT3, DDIT4, DDR2, DDX3Y, DEPP1, DHCR24, DHCR7, DHRS3, DIPK1A, DIXDC1, DKK3, DNAJB9, DNAJC12, DPYSL3, ECPAS, EIF1AY, EIF4B, EIF4EBP1, ELANE, ELOVL5, ELOVL6, ENOPH1,
ENPP4, EPHA4, ERG28, ERP29, FABP4, FADS1, FADS2, FAM107A, FAM110B, FASN, FDFT1, FEZ1, FGFR1, FHL1, FKBP11, FOXN3, FTO, FXYD3, G0S2, G3BP1, G6PD, GAS1, GFAP, GTF2IRD1, HBP1,
HERPUD1, HMGA1, HMGCR, HMGCS1, HMOX1, IDH1, IDI1, IFRD2, IL17RB, INSIG1, IRS1, IRS2, ITGB4, JAG1, KCNJ2, KCNS3, KDM3A, KDM5D, KHDRBS3, KLHL9, KRT15, KRT7, LAMB3, LCN2, LHFPL6,
LIPA, LMCD1, LPAR1, LTBP1, LTF, MAPKAPK5, MLPH, MMP7, MSMO1, MTHFD2, MXI1, MYBPC1, MYBPC2, MYC, NEBL, NFATC3, NMRK1, NOP53, NPC1, NR0B1, NR1D2, NSDHL, NT5E, NTRK2, NUCB2,
NUPR1, P2RX4, PATZ1, PBX1, PCK2, PCOLCE2, PDE4B, PDGFC, PDGFRA, PHGDH, PIP, PLAAT3, PLIN2, PLPP3, POGK, POPDC3, PPARD, PPARG, PRDX4, PRUNE2, PSAT1, PTGIS, PTN, PTP4A3, PTPRZ1,
PTX3, RABGGTB, RCAN1, RCN1, RFNG, RIPK2, RNF13, RNF167, ROBO1, RPS4Y1, RPS6KA2, RRAGD, S100A6, SC5D, SCD, SCGB2A2, SCRG1, SCUBE2, SEL1L, SERPINA3, SIX1, SIX2, SLC1A3, SLC2A10, SLC38A1,
SLC7A11, SLC7A8, SMAD3, SMYD3, SORBS1, SORBS3, SOX9, SPARC, SPARCL1, SPOCK1, SQLE, SRC, SRPX, SRPX2, SSR4, STC2, SULF1, SYNJ2, SYNM, TACSTD2, TFF3, TGIF1, THBS4, TLE1, TM4SF1,
TNC, TPBG, TREM2, TRIB3, TRIP6, TSC22D3, TUBB2B, TWIST1, UCHL1, VPS72, VWF, WIPI1, WNT5B, XBP1, ZFAND5, ZHX2, ZNF423

Down-regulated or lower (241):
MAFB, ATP10D, CCDC47, UGT2B17, ATP5MG, ESR1, BTBD3, TUBB6, SGK1, PEX11A, COL9A3, SAMHD1, IFIT1, LAMA5, PXDN, TNFSF10, ATG3, DLK1, LAMB1, COX17, PODXL, NELL2, SNRNP25, CCND1, ANPEP,
CLTB, INPP5F, FUCA1, STAP1, HERC6, SELENBP1, C3, TFCP2L1, RNH1, IFI27, BST2, DYNLL1, UBE2E3, NT5DC2, F2R, PI3, LGALS2, STUB1, FGFR3, ZC3HAV1, ELP5, TIMM9, POLR3K, CRHBP, COL18A1,
FRAT2, TSPAN4, MICALL1, TBXA2R, PLK2, TMOD1, HDAC1, TAX1BP3, NPTX1, RRAS2, PSMD6, PCCB, LIMS1, SOSTDC1, PTGER3, SLPI, UQCR10, MAL, S100A7, LITAF, SCAND1, OLFML2A, ATP5PF, NFS1, IMPA2,
HLA-DOB, POSTN, EXT1, KRT10, PPP2CA, HSD11B2, S100A10, DHRS11, HOXC6, RESF1, IFI6, F2RL1, PGAM1, MX2, TESC, TIMM8B, TOP2A, ADGRE2, ACSM3, WT1, DCPH1, ENPEP, HSPA12A, TXNL4B, PMM2,
MAGEA3, HMGN3, CFTR, NELFCD, MARCKSL1, CCR2, CD93, FYB1, ZNF512B, BEX3, FGF9, RPIA, RAB5IF, SOCS2, CIAPIN1, SLC46A3, UGT2B15, TSEN34, FCER1A, PHTF2, CCNB1, FGL2, NUSAP1, SCD5, CCP110,
FCN1, NDUFA6, EDNRB, PLS3, LRRFIP1, MAF, PLEKHB2, GTSE1, SLC3A1, TCAF1, CDK1, DNMT3B, NDUFAB1, PROM1, CYCS, ATP6V0C, CDC25A, ZNF467, KIF20A, PVALB, XAF1, SERPINB3, CDKN1C, CCN1, MPHOSPH9,
HSPA14, GSPT1, SHROOM2, UBE2S, ATP6V0D1, SPINK5, SUB1, IFI44, ATP1B3, GPA33, LAPTM4B, TSPAN13, ID1, FAM184A, CDKN2C, GTPBP8, FBXO3, RPA3, SIK1, ISG15, TUBB4B, ADARB1, ATP6V1D, TRAPPC3, S100A8,
PTTG1, BCL3, LSM3, BTG3, MBOAT7, MAPRE1, TPD52L1, FEN1, ISYNA1, SERPINB9, DCT, PCK1, PHACTR2, CALML4, IP6K2, OGDH, HABP2, GOLGA8A, MAP7, PPBP, TMPO, POLR2L, DHFR, DMD, GDE1,
FASTKD5, IFITM1, CD44, PRAME, PRPH, ST3GAL6, SLC26A2, TGFBR2, MX1, SDC2, CHP1, EML3, IFITM3, GBP1, TIGAR, HAL, RGS13, SNRPB, GGA2, KLF10, GTF2A2, HAT1, CMC2, GALNT3, CRK,
CTR9, KRT1, SYNJ1, SF3B5, PLK1, AKAP7, PCLAF, REG1A, AMMECR1, FLRT3, CEACAM7, PCNA, DCK, FAM53C, TMEM158, CCDC68
